Organism: Homo sapiens
Source: Enrichr library RNAseq Automatic GEO Signatures Human
Set type: genes differentially expressed between conditions of a GEO RNA-seq study

Up-regulated or higher (250):
ABCA3 AC002519.6 AC007390.4 AC017104.4 AC018641.7 AC063976.7 AC110299.5 ACSL5 ACTA1 ACTRT3 ADCY10P1 AHSA1 AK4P5 ALDH8A1 AOC3 APOL5 AQP5 ART1 ASIC3 ASS1P5 ASTL ATF3 ATP8A2P2 BAG3 BMP4
CA9 CACYBP CAPN12 CDH23 CDRT15P14 CELF3 CGAS CHORDC1 CHRNA10 CIMIP2B CLDN19 CLEC18C CNNM2 COL11A2 CPLX3 CREB3L4 CRYAB CSF1R CSPG5 CTAGE10P CTD-3116E22.6 CTRB2 CXCR3 DBIL5P DCAF4L1
DCLRE1B DEDD2 DHRS12 DNAJA1 DNAJA4 DNAJB1 DNAJB2 DNAJB4 EEF1A1P13 EGR1 ENGASE ERMP1 ERN2 ERVV-2 FBLL1 FBXO41 FGF18 FKBP4 FOS FOXR1 GCNA GDF7 GGCX GOLGA2P4 GPBAR1
GPR160 GPR179 GS1-124K5.9 GTF2IRD1P1 GTSF1L HAS1 HBA2 HSP90AA1 HSP90AB1 HSPA1A HSPA1B HSPA6 HSPA7 HSPB1 HSPB8 HSPD1 HSPE1 HSPH1 IER5 IL13 IL23A INPP5J IRGC ITIH2 JMJD6
KCNS1 KLHL25 KLHL35 KRT8P41 LA16C-306E5.1 LAG3 LCN2 LMAN1L LMOD2 LRIF1 LTA LY6G6C LY6G6D LYVE1 MAJIN MBOAT7 MEGF11 METTL15 METTL21C MKNK2 MRPL18 MRPS14 MRPS6 MSANTD1 MSH4
MTCH1 MUC12 MYH7B MYO1A NAALAD2 NKRF NLRP9 NODAL NPM1P32 NR4A1 NTF6A NUDT17 OR11M1P OR2H5P ORM2 P4HA2 PARD6G PARVG PCSK5 PDE2A PEX5L PGAM1P3 PGK1P2 PKDCC PKMP3
PLA2G2E PLCD1 PLCH2 POU1F1 PPIAP9 PPID PPL PRPF38AP2 PSMD10P3 PTGER2 PTGES3 PTPN6 QRICH2 RP11-1060J15.5 RP11-140L24.3 RP11-154P18.2 RP11-158C21.2 RP11-174O3.4 RP11-379K17.9 RP11-430G17.1 RP11-466G12.3 RP11-46D6.5 RP11-506K19.2 RP11-541E12.1 RP11-609L3.2
RP11-690D19.1 RP11-763B22.3 RP11-798K23.3 RP11-807E13.2 RP11-807E13.3 RP11-9M16.3 RP3-412A9.12 RP5-935K16.2 RP6-99M1.1 RP9P RPL15P4 RPL23AP80 RPL3P10 RPL5P34 RPS16P5 RRAD RSPH6A RUNX3 RYR3 S100A14 SELENOW SELPLG SEMA4A SERPINE3 SETP14
SGCA SKIC8 SLC25A18 SLC39A5 SLC45A2 SLC5A2 SLC5A3 SLC9A3P3 SMIM24 SOD1 SOWAHA SOWAHD SPAG4 SPON1 SPTBN5 STAB1 STAB2 STIP1 STK32A SULT4A1 SYT2 TBC1D29P TECR TENT5A THOC6
TMEM129 TMEM235 TNF TNFRSF4 TREH TSHR TSPYL2 TTC24 TUBB1 UBAP1L UBB UBC UBXN11 VIL1 VSIG2 VWA5B2 WDR38 WNT2B XRRA1 XXBAC-BPG16N22.5 Z84721.4 ZAN ZFAND2A ZP1 ZSCAN31

Down-regulated or lower (250):
ABT1, AC007279.2, AC008522.1, AC009237.8, AC010970.2, ACYP1, ADAMTS1, AEN, ANKRD49, AP3M2, ARID3A, BCL2L2, BLOC1S3, BMS1P1, BUD13, C11orf68, C19orf12, C1orf74, C3orf18, CAMKK1, CCDC14, CCDC51, CCDC71, CCDC85B, CCDC86,
CCNG1, CCNJ, CDC42SE1, CDCA4, CDSN, CENPB, CIAPIN1, CIRBP, CLCF1, CREBZF, CTB-75G16.1, CTC-459F4.6, CTDSP1, DBR1, DCAF16, DDX28, DGCR8, DOK1, DUSP11, FADD, FAM86DP, FANCF, FASTKD4, FIZ1, FJX1,
FOSL1, FOXC2, FOXF1, FUT4, GFOD3P, H1-1, H1-2, H1-3, H1-4, H1-5, H2AC12, H2AC13, H2AC14, H2AC16, H2AC17, H2AC20, H2AC21, H2AC4, H2AC7, H2AC8, H2BC10, H2BC13, H2BC14, H2BC21, H2BC3,
H2BC4, H2BC7, H2BC8, H3C11, H3C12, H3C2, H3C3, H3C6, H3C7, H4C11, H4C2, H4C3, H4C5, H4C6, HASPIN, HCG27, HEATR6, HILPDA, HOMEZ, HOXA10, HOXA13, HOXA9, HOXC4, HOXC5, HOXC6,
HOXD9, HPS6, IER3, IFIT3, IFIT5, IFT27, IFT70A, IKBKE, JMJD4, JRK, KCNS2, KLF10, KLF2, KLF3P1, LEMD2, LETMD1, LIF, LUC7L, MAD2L1BP, MAPK7, MARCHF1, MEAK7, METTL1, MIDN, MIS12,
MLLT11, MRPL32, MRPL46, MRPL53P1, MT-ATP6, MT-ATP8, MT-CO1, MT-CO2, MT-CO3, MT-ND2, MT-ND5, MT-ND6, MTATP6P1, MUL1, NAA40, NAGK, NHLRC3, NPM1P19, NSFL1C, OFD1P17, OXSM, PABIR1, PDP2, PELI3, PHC2,
PHETA2, PHF23, PHLDA3, PHOSPHO2, PLAU, PLK2, POGK, PPRC1, PRDX2P3, PYM1, RABGGTB, RASA3, RASSF1, RBBP4P2, RBFA, RBM14-RBM4, RBM15B, RBM39, RFX8, RGS4, RIN2, RIPK4, RNF31, RP11-163E9.1, RP11-163E9.2,
RP11-325L12.5, RP11-445J14.1, RP11-578F21.1, RP11-677M14.6, RP11-90O23.1, RP3-468K18.6, RP4-631H13.6, RP5-1056L3.3, RTL6, RUNDC1, SEC14L2, SEMA4C, SEMA7A, SERTAD4, SF3A3P1, SLC15A4, SLC20A1, SLC25A29, SLC2A1, SNAI2, SNN, SNX11, SPSB1, SRSF11, STAG3L3,
STC1, TADA1, TAF5L, TBCC, TBL2, TBX2, TBX5, TEX56P, TGIF1, TMEM250, TRIM17, TRIM21, TRIM27, TRMT10C, TTC5, TYRO3P, USP27X, VPS18, VSIG8, WASH2P, WASH5P, WDR74, WSB1, XXBAC-B476C20.11, YPEL4,
ZBED5, ZBTB14, ZBTB26, ZFP28, ZFP36L2, ZKSCAN7, ZNF12, ZNF133, ZNF16, ZNF2, ZNF222, ZNF302, ZNF416, ZNF526, ZNF530, ZNF543, ZNF623, ZNF629, ZNF641, ZNF649, ZNF691, ZNF772, ZNF792, ZNF879, ZSCAN9

Gene set: 4Su-Seq Hff Salt Heat GSE100469 1
Study: GSE100469
